# Co-Opt Nav1 Il4Raf Mc903 GSE100397 1

Organism: Mus musculus
Source: Enrichr library RNAseq Automatic GEO Signatures Mouse
Set type: genes differentially expressed between conditions of a GEO RNA-seq study

Up-regulated or higher (250):
Rps6-ps4 Gga1 Shank3 Hmga2 Gm10306 1810049J17Rik Prrc2b Col18a1 Flt4 Asb16 Prox1 Peg3 Nucb1 Pear1 Col4a2 Col2a1 Mtss2 Plxnd1 Jun Atn1 Boc Crtc2 Spred2 Rpl31-ps8 Ier5l
Mbd6 Aqp2 Smtnl2 Nectin1 Crlf1 Iqsec2 Cd200r3 Zmiz2 Rnf44 Map1a Rpusd1 Mafb Pgd Cbln1 Atxn2 Hspg2 Phc2 Arhgap33 Sh2b1 Gm13835 Llgl2 Foxo6 Synpo Cbfa2t3 Dym
Zfp609 Mtcl2 Igf2bp2 Hlx Scaf1 Mpzl1 Prr12 Tspan17 Rps27a-ps3 Fst Eif3f Irs2 Zfp362 Cic Adam15 Wdtc1 Cdkn1a Phlda1 Zfp703 Tcof1 Gse1 Map7d1 Cacna1g Tns2 Kcnq2
Coch Nol6 Heyl Tada3 Igdcc4 Gpc6 Mnt Gli2 Sox9 Mef2d Kcnc1 Klhl21 Eng Cilp Scarf2 Smad7 Scube1 Entpd3 Cd300ld3 Speg Sufu Ints1 Ptpn23 Fbn2 Ssc5d
Igfbp5 Zfp628 Ncor2 Ptms Btnl9 Ptprm mt-Nd5 Ttyh3 Snai2 mt-Nd4l Sim2 Adgra2 Wnk2 Tbc1d4 Kcnc3 Ptprf Gata2 Synpo2 Cln6 Npas2 Tenm3 Dchs1 Pdlim7 Camk2n2 Setd1b
Nlgn2 Nfatc2 Cd209d Ltbp4 Arhgap23 Bcl9l Glis3 Tob2 Mepce Gigyf1 Phf2 Pabpc1 Rin3 Ttc28 Dnm1 Ltbp3 Iqsec1 Dvl3 Lyz2 Akt1 Irf2bpl Foxk1 Sdk2 Nfic Ms4a14
Zfhx2 Mypn Sgsm1 Castor2 Kdm6b Snai1 Grik5 Sptb Arhgef1 Myo7a Mink1 Rfx1 Bahcc1 Ecm1 Ednrb Stfa2l1 Arhgap26 Arhgap31 Pip5k1c Vmn1r4 Ubap2 Cc2d1a Klhl29 Bicra Mmp15
Kif26a Mvb12b Egr1 Ephb3 F2rl3 Crocc2 Bag3 mt-Nd6 Disc1 mt-Nd4 Fzd9 Bcorl1 Lrrc32 Sh3pxd2b Col4a1 Ahdc1 Shroom3 Ube2c Gm13889 Furin Fbrsl1 Celsr2 Prrc2a Tgfbrap1 Sema6d
Tbc1d16 Gna12 Nhsl3 Maz Pheta2 Mrtfa Tnrc18 Sync Itsn1 Hvcn1 Inppl1 Plec Csf3 E2f8 mt-Cytb Srcap Arhgef17 Mark2 Man1c1 Actn2 Zyx Fbrs Nfatc1 Prok2 Kmt2b Kmt2d
Gys1 Lrp5 Ankrd52 Tpcn1 Zbtb7a 2900026A02Rik Nfix Khsrp Col5a3 Stau1 Larp1 Hdac7 Celsr1 Pom121 Rasip1 Brd4 Fmnl3 Dyrk1b Pdk2 Micall2 Zfp574 Zfp423 Spen Nr1d1

Down-regulated or lower (250):
2300002M23Rik, 2810047C21Rik1, 4930432E11Rik, Aadacl2, Acot8, Angptl1, Apoc1, Aqp9, Arap2, Arl15, Arln, Ascc3, Asns, Aspg, Atosa, BC016579, BC100530, Bet1, Bglap3, Bin3, Blmh, Btaf1, Btbd10, C1galt1, Casp1,
Cav2, Ccr2, Ccr7, Cers5, Cgref1, Chmp4c, Clcn4, Cldn4, Clec12a, Cnot2, Copg2, Cpox, Csnk1g3, Ctsh, Cwh43, Cyfip1, Dapk2, Dcun1d3, Ddx3x, Dhfr, Dmap1, Dmtf1, Dnase1l2, Dpm2, Dstn,
Dstyk, Dync1li2, Efemp1, Exosc8, Fam114a2, Fam241a, Fancb, Fdft1, Fdps, Fgfbp1, Fhip1a, Fhl2, Foxn2, Foxo4, Fxyd4, Get3, Gipc1, Glrx, Gm10175, Gm10288, Gm10662, Gm11189, Gm13736, Gm14387, Gm14419,
Gm14421, Gm18588, Gm21769, Gm45234, Gm5891, Gm9797, Golga7, Grem2, Gsdma2, Gvin5, H2-Q1, H2-Q5, Hagh, Hephl1, Hmgcs1, Hnrnpa1, Hnrnpdl, Idnk, Ifrd1, Igha, Il13ra1, Il1rl2, Il36b, Inmt, Inpp5j,
Insig1, Ints11, Irak2, Itch, Jchain, Kat5, Kbtbd4, Kcnj12, Kctd18, Kctd2, Kdm4c, Klrk1, Kmo, Kntc1, Krt75, Krtap21-1, Krtap3-1, Krtap3-2, Krtap6-2, Kyat1, Lepr, Lin54, Lipg, Lrtm1, Ly75,
Lyz1, Lztr1, Mal2, Malt1, Marchf3, Mctp2, Mdm4, Mettl14, Mindy3, Mmp13, Mospd2, Mpp7, Mpzl3, Mrpl44, Mrpl46, Ms4a4d, Mtmr1, Muc16, Myl7, Myo6, Naa20, Naip1, Ncbp1, Nfatc2ip, Nipal1,
Ntaq1, Nudt11, Nudt18, Nudt5, Nup62, P2rx3, P3h4, Pggt1b, Pigc, Pla2g3, Plekha1, Plet1, Ppif, Pramel12, Prelid3b, Psat1, Psmd14, Psme2, Ptgfr, Rab3ip, Rabggtb, Raf1, Rasgef1b, Rbm12b1, Rbsn,
Rbx1-ps, Rcn1, Rec8, Reg1, Rhbdd1, Rnf6, RP23-61O11.12, Rpl13, Rpl30, Rpl31, Rpl37rt, Rpl38, Rpl39-ps1, Rpl9, Rps20, Rpsa-ps10, S100a3, Sars1, Sdr42e1, Selenoi, Sema3e, Serp1, Serpina9, Serpinb11, Serpinb6c,
Siah1b, Skic3, Slc10a6, Slc16a12, Slc25a17, Slc27a6, Slc30a1, Slc49a3, Smchd1, Sprr2b, Sprr2h, Sprr5, Srp54b, Srpx, Stfa1, Stfa3, Stt3a, Tacstd2, Tchhl1, Tdrd6, Teddm3, Tmem106c, Tmem167, Tmem183a, Tmem238l,
Tmem54, Tmem62, Tmem86a, Tmem9b, Tmigd1, Tmprss11f, Tmprss2, Tnfrsf4, Tnfsf13b, Trappc13, Tslp, Tspan8, Ttc39b, Vstm5, Wdr36, Xlr3b, Xlr4b, Zdhhc13, Zfp26, Zfp597, Zfp617, Zfp708, Zfp954, Zranb1, Zw10

Study: GSE100397
